Set: olaparib_LS 180
Species: Homo sapiens
Database: Harmonizome dataset Tahoe Therapeutics Tahoe 100M Perturbation Atlas
Description: olaparib perturbation in LS 180 cell line (Tahoe Therapeutics)
Set type: drug perturbation
Association: gene-drug perturbation associations by differential expression of gene following drug perturbation
Measurement: gene expression by RNA-seq

Increased expression (100):
- PTMA (prothymosin alpha)
- HSPA5 (heat shock protein family A (Hsp70) member 5)
- FAM13A (family with sequence similarity 13 member A)
- HSP90B1 (heat shock protein 90 beta family member 1)
- GOLGA4 (golgin A4)
- MDM2 (MDM2 proto-oncogene)
- GFPT1 (glutamine--fructose-6-phosphate transaminase 1)
- TNFRSF10B (TNF receptor superfamily member 10b)
- ANKRD11 (ankyrin repeat domain 11)
- OGA (O-GlcNAcase)
- EREG (epiregulin)
- NDRG1 (N-myc downstream regulated 1)
- VEGFA (vascular endothelial growth factor A)
- RNF145 (ring finger protein 145)
- P4HA1 (prolyl 4-hydroxylase subunit alpha 1)
- RBM39 (RNA binding motif protein 39)
- RNF43 (ring finger protein 43)
- FNBP1L (formin binding protein 1 like)
- TXNIP (thioredoxin interacting protein)
- NPM1 (nucleophosmin 1)
- MED13L (mediator complex subunit 13L)
- PRELID2 (PRELI domain containing 2)
- MON2 (MON2 regulator of endosome-to-Golgi trafficking)
- KDM3A (lysine demethylase 3A)
- HSP90AB1 (heat shock protein 90 alpha family class B member 1)
- KRT8 (keratin 8)
- EXOC1 (exocyst complex component 1)
- AKAP9 (A-kinase anchoring protein 9)
- TM9SF3 (transmembrane 9 superfamily member 3)
- CALR (calreticulin)
- DERA (deoxyribose-phosphate aldolase)
- EIF3A (eukaryotic translation initiation factor 3 subunit A)
- PAN3 (poly(A) specific ribonuclease subunit PAN3)
- NFIA (nuclear factor I A)
- YBX1 (Y-box binding protein 1)
- TMF1 (TATA element modulatory factor 1)
- SETD5 (SET domain containing 5)
- NBAS (NBAS subunit of NRZ tethering complex)
- PPP2R2A (protein phosphatase 2 regulatory subunit Balpha)
- ACBD3 (acyl-CoA binding domain containing 3)
- ESRP1 (epithelial splicing regulatory protein 1)
- GOLGB1 (golgin B1)
- TAF15 (TATA-box binding protein associated factor 15)
- SEC31A (SEC31 homolog A, COPII component)
- ESYT2 (extended synaptotagmin 2)
- DSCAM (DS cell adhesion molecule)
- EIF4B (eukaryotic translation initiation factor 4B)
- PABPC1 (poly(A) binding protein cytoplasmic 1)
- AP3B1 (adaptor related protein complex 3 subunit beta 1)
- ITGA6 (integrin subunit alpha 6)
- ZNF292 (zinc finger protein 292)
- TXNRD1 (thioredoxin reductase 1)
- EEF1A1 (eukaryotic translation elongation factor 1 alpha 1)
- MARK3 (microtubule affinity regulating kinase 3)
- WDR45B (WD repeat domain 45B)
- RBPJ (recombination signal binding protein for immunoglobulin kappa J region)
- TMED2 (transmembrane p24 trafficking protein 2)
- SRP54 (signal recognition particle 54)
- HSPA9 (heat shock protein family A (Hsp70) member 9)
- CCNY (cyclin Y)
- YME1L1 (YME1 like 1 ATPase)
- SLC7A11 (solute carrier family 7 member 11)
- KITLG (KIT ligand)
- GNL3 (G protein nucleolar 3)
- KIF5B (kinesin family member 5B)
- ZFC3H1 (zinc finger C3H1-type containing)
- MCTP2 (multiple C2 and transmembrane domain containing 2)
- RPS6 (ribosomal protein S6)
- FHIP1A (FHF complex subunit HOOK interacting protein 1A)
- RRBP1 (ribosome binding protein 1)
- UBA6 (ubiquitin like modifier activating enzyme 6)
- CENPF (centromere protein F)
- TNKS (tankyrase)
- GARS1 (glycyl-tRNA synthetase 1)
- RAB6A (RAB6A, member RAS oncogene family)
- ANKIB1 (ankyrin repeat and IBR domain containing 1)
- PDIA4 (protein disulfide isomerase family A member 4)
- CD46 (CD46 molecule)
- MATR3 (matrin 3)
- GPCPD1 (glycerophosphocholine phosphodiesterase 1)
- KMT2E (lysine methyltransferase 2E (inactive))
- STRN3 (striatin 3)
- COG5 (component of oligomeric golgi complex 5)
- YTHDC1 (YTH N6-methyladenosine RNA binding protein C1)
- COPA (coat protein complex I subunit alpha)
- ARHGAP5 (Rho GTPase activating protein 5)
- FBXW7 (F-box and WD repeat domain containing 7)
- PNISR (PNN interacting serine and arginine rich protein)
- ZFAND3 (zinc finger AN1-type containing 3)
- KTN1 (kinectin 1)
- CTBP2 (C-terminal binding protein 2)
- ARFGEF2 (ARF guanine nucleotide exchange factor 2)
- PIK3C2A (phosphatidylinositol-4-phosphate 3-kinase catalytic subunit type 2 alpha)
- ADD3 (adducin 3)
- UBR5 (ubiquitin protein ligase E3 component n-recognin 5)
- BTBD9 (BTB domain containing 9)
- CNOT2 (CCR4-NOT transcription complex subunit 2)
- RPS12 (ribosomal protein S12)
- PCK1 (phosphoenolpyruvate carboxykinase 1)
- PTEN (phosphatase and tensin homolog)

Decreased expression (100):
CD55, VCL, MYO1E, FAT1, ATP1B1, NPSR1, PHLDA1, MUC5AC, MUC6, ANTXR2, GMDS, MBNL1, PITPNC1, EXT1, GREB1L, LAMA4, PDLIM5, NALF1, GRIN2B, PSD3, HSP90AA1, PTPRK, ONECUT3, EGFR, ITGA2,
MAML3, CCSER1, MPRIP, ACTG1, MUC17, ZSWIM6, ALCAM, MUC5B, SVIL, LOC102724023, SLC2A1, CEMIP, SLC12A2, ASPH, LPP, LRCH1, MARCHF3, SLC38A2, FHIT, PTPRB, POTEF, PPP3CA, NCEH1, NFAT5, SLCO1B3-SLCO1B7,
TNFRSF21, POF1B, ZBTB20, CATSPERB, PRG2, MYH14, H1-0, RAD51B, CCND1, TPM1, ARIH1, MACF1, LOC112694756, SPTAN1, ZFP36L2, ACTN4, BCAT1, PALLD, IMMP2L, TNS4, EGR1, CYP3A5, SLC35F3, NPAS2, CEACAM5,
PCDH9, PTPRG, SOX4, FOSL1, INTS6, GPRC5A, SIK3, USP53, SMYD3, ST3GAL1, PARD3, HMGA1, OGDH, DIAPH1, TPT1, GLS2, TRIB1, ABR, B4GALNT3, MRPS6, RPLP0, DIP2B, HIVEP2, FBXO11, PARD3B
